Organism: Homo sapiens
Source: Enrichr library LINCS L1000 Chem Pert Consensus Sigs
Set type: genes differentially expressed after treatment with a drug or compound
Resource: https://maayanlab.cloud/sigcom-lincs/#/Download

Up-regulated or higher (249):
GPC4, SPON2, SIRT3, CDA, PI3, DPYSL3, AADAC, AGA, ATP10B, SCD, CEACAM7, NAV3, PLAC8, RBFOX2, CNTNAP2, SQLE, PDGFRA, POF1B, TLE4, COLEC12, FABP5, STON1, PTX3, POU2AF1, LRP4,
CARMIL1, TMEM255A, SALL2, FUT8, MLLT11, PTCH1, CXCL8, RAB13, PHLDA2, MCUB, ATG3, PHLDA1, GPA33, PMM2, PSD3, GPX2, APOD, CD52, PNP, MACF1, FSTL1, NES, DUSP5, TBC1D4, CHST2,
HMOX2, PRDX2, TUBB2B, ZCCHC24, CAPG, CD320, CXCL1, TCEAL9, GM2A, PLAT, ELOVL6, FCGBP, POLR3G, GJA1, ZFPM2, KLK13, COL1A2, OLFM4, GAL, UAP1, GABRE, PCBP4, ACSL5, LAMA4, S100A12,
FOSL1, KLK6, TMPRSS11D, NID1, CYP2C18, PRKD1, ADAM19, IVL, S100A13, JPT1, PPIF, TSPO, RHOH, MX1, SPINK5, TRAF5, TFF1, CTSC, TCN1, FERMT1, GEM, UQCR11, MATN2, IFITM1, BEX1,
FABP4, QSOX1, IFITM3, SLCO4A1, SERPINB9, CLTB, IER3, GREM1, TMEM45A, TIMP1, S100A7, MS4A1, FKBP11, GABARAPL2, PRSS3, LGALS3BP, LY96, BTN3A3, AKR1B10, SUB1, G0S2, CD36, GPSM3, LY6D, RHCG,
ACAT2, SERPINB4, ETV4, POLE2, TMEM158, NR2F1, COL5A2, LGALS1, RARRES2, NFE2L3, FAM162A, SH3BGRL, PLEK, LAMB1, IGFBP4, FOXF1, FCMR, PGAM1, GSTP1, SPRY4, DPYD, MSMO1, ZFP36L1, MSRA, SPINK4,
CXCL6, BNC2, ANXA6, GCNT3, HMGCS1, PLBD1, DNAJA3, SPP1, SULT1C2, SRD5A1, MMP1, MMP12, ATP5PD, REEP1, COL3A1, PLEK2, ADH5, NR2F6, ECM1, TUBB2A, TMEM176B, CNIH4, ALOX5, GABBR1, CD55,
NT5DC2, SCD5, CCL22, FIS1, CALML3, C7, IDI1, FDFT1, S100A4, HEY1, ITGAM, CXCL13, AHNAK, BCHE, CTSE, HPGD, LGALS4, CRNN, SRPX, CYP3A5, MICU2, VCL, QPCT, PRKCA, KRT1,
ALOX5AP, CDC25B, ADORA2B, DBI, DUOX2, SPRY2, AMIGO2, CD200, CDH19, DEFB4A, SRGN, SERPINB3, LPAR1, JMJD6, WNT5A, MTMR11, ZBTB20, STUB1, NTS, DPYSL2, KLK12, BST2, CD44, GSTA4, NPEPL1,
ALDOC, SERPINE2, EFNA5, EMP3, MEOX2, MARCKSL1, SPRR2B, TSPAN8, NRIP1, ANXA10, ITGA4, PTGER3, SPINK1, SLURP1, DUSP6, GNG12, MDFIC, KLK10, LCK, CEACAM5, HOPX, GOLM1, COL6A1, FDPS

Down-regulated or lower (246):
ABCC2, ACAN, ACKR3, ACTA2, AEBP1, AHSG, AKR1C1, AKR1C2, AKR1C3, ALDH1A1, ALDH1L1, ALDH6A1, ANKRD12, ANPEP, APOA2, APOM, AQP1, AQP3, ASRGL1, B4GALT1, BAG1, BCR, BHLHE41, BIK, BPHL,
CADM1, CASP2, CCN3, CCN5, CCT8, CD4, CDC37L1, CDKN1B, CEBPG, CES1, CHEK1, CHMP6, CLDN7, CLEC3B, CLU, COBL, COBLL1, COL15A1, COL18A1, COL2A1, COMP, CP, CPM, CRABP1, CRIP2,
CRISP2, CRISP3, CRYAB, CSTA, CTNNB1, CTSV, CTSZ, CYP1A1, DCUN1D4, DCXR, DHTKD1, DIO1, DKK1, DNAJB2, DNAJC6, DSP, DUSP3, EBAG9, EFHC2, EIF2S3, ELF3, ELF5, ELN, EMX2, EPAS1,
EPCAM, EPHX1, ERG, ESRP1, EYA2, FAM107A, FBXO2, FGFR3, FKBP5, FOLR1, FOS, FOSB, FOXC1, FRMD4B, GAS6, GBA3, GLDC, GLUL, GMDS, GPNMB, GPX3, HACD2, HGD, HIP1, HLA-DQA1,
HMOX1, HOOK2, HSPA1A, HSPD1, IFRD2, IFT122, IL6R, IRX5, KLHL2, KRT14, KRT15, KRT17, KRT19, KRT23, KRT5, KRT7, KRT8, LAMA3, LMCD1, LRRC15, LTBP1, MAN1A1, MAP7, MAST4, MELK,
MFAP5, MICB, MPZL2, MSMB, MTM1, MUC16, MYH11, MYO1B, NAXD, NKAPD1, NME5, NMRK1, NOTCH1, NOTCH3, NPC2, NR1D2, NR1H2, NR3C1, OAZ3, ODAM, ODC1, P2RY14, PABPC4, PAH, PCSK1N,
PCYOX1, PDPK1, PDZK1, PER2, PEX5, PHGDH, PHYH, PLCB1, PLK1, PMP22, PODXL, POLD2, POSTN, PRAME, PRR4, PSIP1, PSME4, PSMF1, PXDC1, RABGAP1, RBP4, RCAN1, RDX, RGCC, RIPK4,
RRAGD, RRS1, RSL1D1, RUVBL2, S100A2, SCGB1A1, SCGB1D2, SCGB2A1, SCGB2A2, SERPINA1, SERPINA6, SERPING1, SH3BP4, SH3TC1, SH3YL1, SLC17A3, SLC1A3, SLC27A2, SLC3A1, SLC7A5, SLCO3A1, SMARCA2, SNRNP200, SORBS1, SORBS2,
SOX17, SPINT2, ST14, STATH, STC2, STT3A, STX3, SULF1, SURF1, SYBU, SYNE1, SYNE2, TACC3, TACSTD2, TAGLN, TCP11L1, THBS1, TIMP3, TKTL1, TMEM47, TMPRSS3, TNS3, TOB1, TPD52L1, TPPP3,
TPRKB, TPSAB1, TPSB2, TSC22D3, TSPAN1, TSPAN4, TSPYL5, TUFT1, TULP4, UBAP2, UCP2, VAV3, VPS35, VTCN1, VWF, WFDC2, WWC1, YKT6, ZBTB16, ZNF165, ZW10

Set: BMS-509744
